Edoxaban (tosylate monohydrate)_NCI-H2122
Homo sapiens, Harmonizome dataset Tahoe Therapeutics Tahoe 100M Perturbation Atlas

Edoxaban (tosylate monohydrate) perturbation in NCI-H2122 cell line (Tahoe Therapeutics)

Set type: drug perturbation
Association: gene-drug perturbation associations by differential expression of gene following drug perturbation
Measurement: gene expression by RNA-seq

Increased expression (100):
- PDE4D (phosphodiesterase 4D)
- AGAP1 (ArfGAP with GTPase domain, ankyrin repeat and PH domain 1)
- EZR (ezrin)
- LRRFIP1 (LRR binding FLII interacting protein 1)
- FAM13A (family with sequence similarity 13 member A)
- RICTOR (RPTOR independent companion of MTOR complex 2)
- YWHAG (tyrosine 3-monooxygenase/tryptophan 5-monooxygenase activation protein gamma)
- ERRFI1 (ERBB receptor feedback inhibitor 1)
- PARD3 (par-3 family cell polarity regulator)
- RAB1A (RAB1A, member RAS oncogene family)
- KCNMA1 (potassium calcium-activated channel subfamily M alpha 1)
- PSD3 (pleckstrin and Sec7 domain containing 3)
- IMMP2L (inner mitochondrial membrane peptidase subunit 2)
- HIVEP2 (HIVEP zinc finger 2)
- NFAT5 (nuclear factor of activated T cells 5)
- CSNK1A1 (casein kinase 1 alpha 1)
- LAMB3 (laminin subunit beta 3)
- SBF2 (SET binding factor 2)
- PTPRN2 (protein tyrosine phosphatase receptor type N2)
- SLC39A11 (solute carrier family 39 member 11)
- SNX9 (sorting nexin 9)
- TENM3 (teneurin transmembrane protein 3)
- ASH1L (ASH1 like histone lysine methyltransferase)
- HIF1A (hypoxia inducible factor 1 subunit alpha)
- MGAT5 (alpha-1,6-mannosylglycoprotein 6-beta-N-acetylglucosaminyltransferase)
- ADGRG6 (adhesion G protein-coupled receptor G6)
- WDFY2 (WD repeat and FYVE domain containing 2)
- USP9X (ubiquitin specific peptidase 9 X-linked)
- DST (dystonin)
- OGA (O-GlcNAcase)
- HOOK2 (hook microtubule tethering protein 2)
- KANSL1 (KAT8 regulatory NSL complex subunit 1)
- FBXO11 (F-box protein 11)
- KMT2E (lysine methyltransferase 2E (inactive))
- CHRM3 (cholinergic receptor muscarinic 3)
- MTSS1 (MTSS I-BAR domain containing 1)
- GNPDA1 (glucosamine-6-phosphate deaminase 1)
- LUC7L3 (LUC7 like 3 pre-mRNA splicing factor)
- MYOF (myoferlin)
- MBD5 (methyl-CpG binding domain protein 5)
- AKAP12 (A-kinase anchoring protein 12)
- RBPJ (recombination signal binding protein for immunoglobulin kappa J region)
- ZNF148 (zinc finger protein 148)
- MKLN1 (muskelin 1)
- SPTBN1 (spectrin beta, non-erythrocytic 1)
- ERBIN (erbb2 interacting protein)
- CRIM1 (cysteine rich transmembrane BMP regulator 1)
- DSCAM (DS cell adhesion molecule)
- GRB10 (growth factor receptor bound protein 10)
- JARID2 (jumonji and AT-rich interaction domain containing 2)
- YWHAZ (tyrosine 3-monooxygenase/tryptophan 5-monooxygenase activation protein zeta)
- CTNNA1 (catenin alpha 1)
- PRRC2C (proline rich coiled-coil 2C)
- TAX1BP1 (Tax1 binding protein 1)
- LMO7 (LIM domain 7)
- ERC1 (ELKS/RAB6-interacting/CAST family member 1)
- ZMYND8 (zinc finger MYND-type containing 8)
- RAB7A (RAB7A, member RAS oncogene family)
- PGK1 (phosphoglycerate kinase 1)
- YWHAE (tyrosine 3-monooxygenase/tryptophan 5-monooxygenase activation protein epsilon)
- BNIP3L (BCL2 interacting protein 3 like)
- ACTG1 (actin gamma 1)
- BIRC6 (baculoviral IAP repeat containing 6)
- DLG1 (discs large MAGUK scaffold protein 1)
- FMNL2 (formin like 2)
- USP34 (ubiquitin specific peptidase 34)
- HSPA5 (heat shock protein family A (Hsp70) member 5)
- ITGB1 (integrin subunit beta 1)
- NCOR1 (nuclear receptor corepressor 1)
- KMT2C (lysine methyltransferase 2C)
- SEMA5A (semaphorin 5A)
- NALF1 (NALCN channel auxiliary factor 1)
- FLNB (filamin B)
- TRA2A (transformer 2 alpha homolog)
- NUCKS1 (nuclear casein kinase and cyclin dependent kinase substrate 1)
- SPAG9 (sperm associated antigen 9)
- RAD51B (RAD51 paralog B)
- EXT1 (exostosin glycosyltransferase 1)
- HSP90AB1 (heat shock protein 90 alpha family class B member 1)
- ERO1A (endoplasmic reticulum oxidoreductase 1 alpha)
- MARCHF6 (membrane associated ring-CH-type finger 6)
- HNRNPA1 (heterogeneous nuclear ribonucleoprotein A1)
- STAT3 (signal transducer and activator of transcription 3)
- CCNL1 (cyclin L1)
- DNAJC5 (DnaJ heat shock protein family (Hsp40) member C5)
- PKM (pyruvate kinase M1/2)
- RBM39 (RNA binding motif protein 39)
- MYCBP2 (MYC binding protein 2)
- SIPA1L3 (signal induced proliferation associated 1 like 3)
- ARHGAP21 (Rho GTPase activating protein 21)
- RUNX1 (RUNX family transcription factor 1)
- ZC3HAV1 (zinc finger CCCH-type containing, antiviral 1)
- HNRNPC (heterogeneous nuclear ribonucleoprotein C)
- RPS8 (ribosomal protein S8)
- RPS12 (ribosomal protein S12)
- ZBTB20 (zinc finger and BTB domain containing 20)
- PPP6R3 (protein phosphatase 6 regulatory subunit 3)
- ANKRD17 (ankyrin repeat domain 17)
- RB1CC1 (RB1 inducible coiled-coil 1)
- KIF5B (kinesin family member 5B)

Decreased expression (100):
- VIM (vimentin)
- GAPDH (glyceraldehyde-3-phosphate dehydrogenase)
- MT2A (metallothionein 2A)
- FTL (ferritin light chain)
- TMSB10 (thymosin beta 10)
- RPS19 (ribosomal protein S19)
- AK1 (adenylate kinase 1)
- ZNF638 (zinc finger protein 638)
- RPS6 (ribosomal protein S6)
- FN1 (fibronectin 1)
- PTMA (prothymosin alpha)
- PABPC1 (poly(A) binding protein cytoplasmic 1)
- RPLP1 (ribosomal protein lateral stalk subunit P1)
- IGF2 (insulin like growth factor 2)
- NAP1L1 (nucleosome assembly protein 1 like 1)
- B2M (beta-2-microglobulin)
- RTN4 (reticulon 4)
- GNAS (GNAS complex locus)
- MBNL1 (muscleblind like splicing regulator 1)
- TM4SF1 (transmembrane 4 L six family member 1)
- PDE10A (phosphodiesterase 10A)
- NAMPT (nicotinamide phosphoribosyltransferase)
- RPL19 (ribosomal protein L19)
- AGO3 (argonaute RISC catalytic component 3)
- SRPK2 (SRSF protein kinase 2)
- GOLGB1 (golgin B1)
- FNDC3B (fibronectin type III domain containing 3B)
- JMJD1C (jumonji domain containing 1C)
- SCFD1 (sec1 family domain containing 1)
- CD44 (CD44 molecule (IN blood group))
- STAU1 (staufen double-stranded RNA binding protein 1)
- ENO1 (enolase 1)
- EEF2 (eukaryotic translation elongation factor 2)
- WSB1 (WD repeat and SOCS box containing 1)
- ANKRD11 (ankyrin repeat domain 11)
- APP (amyloid beta precursor protein)
- RPL35A (ribosomal protein L35a)
- HNRNPU (heterogeneous nuclear ribonucleoprotein U)
- GBE1 (1,4-alpha-glucan branching enzyme 1)
- DDIT4 (DNA damage inducible transcript 4)
- RERE (arginine-glutamic acid dipeptide repeats)
- HSP90AA1 (heat shock protein 90 alpha family class A member 1)
- PNRC1 (proline rich nuclear receptor coactivator 1)
- RPL11 (ribosomal protein L11)
- PLOD2 (procollagen-lysine,2-oxoglutarate 5-dioxygenase 2)
- NDRG1 (N-myc downstream regulated 1)
- CALR (calreticulin)
- RPS16 (ribosomal protein S16)
- TAF15 (TATA-box binding protein associated factor 15)
- HLA-B (major histocompatibility complex, class I, B)
- PRKCA (protein kinase C alpha)
- LSM14A (LSM14A mRNA processing body assembly factor)
- OSBPL8 (oxysterol binding protein like 8)
- MCTP1 (multiple C2 and transmembrane domain containing 1)
- RIGI (RNA sensor RIG-I)
- ASCC3 (activating signal cointegrator 1 complex subunit 3)
- ZEB1 (zinc finger E-box binding homeobox 1)
- SEC31A (SEC31 homolog A, COPII component)
- IGFBP3 (insulin like growth factor binding protein 3)
- CDK19 (cyclin dependent kinase 19)
- USP33 (ubiquitin specific peptidase 33)
- MACF1 (microtubule actin crosslinking factor 1)
- GNAQ (G protein subunit alpha q)
- SERPINE1 (serpin family E member 1)
- WAPL (WAPL cohesin release factor)
- PDIA3 (protein disulfide isomerase family A member 3)
- NKD1 (NKD inhibitor of Wnt signaling pathway 1)
- RPL8 (ribosomal protein L8)
- ERC2 (ELKS/RAB6-interacting/CAST family member 2)
- AKAP9 (A-kinase anchoring protein 9)
- INSIG1 (insulin induced gene 1)
- RPS3 (ribosomal protein S3)
- MAP4 (microtubule associated protein 4)
- CYRIB (CYFIP related Rac1 interactor B)
- FBF1 (Fas binding factor 1)
- CARD16 (caspase recruitment domain family member 16)
- MAGI3 (membrane associated guanylate kinase, WW and PDZ domain containing 3)
- LMAN1 (lectin, mannose binding 1)
- BNIP3 (BCL2 interacting protein 3)
- POTEF (POTE ankyrin domain family member F)
- EIF1 (eukaryotic translation initiation factor 1)
- ASPH (aspartate beta-hydroxylase)
- SERPINA1 (serpin family A member 1)
- TMEM165 (transmembrane protein 165)
- SMYD3 (SET and MYND domain containing 3)
- PEAK1 (pseudopodium enriched atypical kinase 1)
- TPT1 (tumor protein, translationally-controlled 1)
- PDPK1 (3-phosphoinositide dependent protein kinase 1)
- GLS2 (glutaminase 2)
- HSP90B1 (heat shock protein 90 beta family member 1)
- IGF2BP2 (insulin like growth factor 2 mRNA binding protein 2)
- ZFAND3 (zinc finger AN1-type containing 3)
- P4HB (prolyl 4-hydroxylase subunit beta)
- SEPTIN2 (septin 2)
- HELZ (helicase with zinc finger)
- P4HA1 (prolyl 4-hydroxylase subunit alpha 1)
- LDHA (lactate dehydrogenase A)
- CXCL8 (C-X-C motif chemokine ligand 8)
- TRIO (trio Rho guanine nucleotide exchange factor)
- SEPTIN7 (septin 7)
